Oleanolic Acid
Homo sapiens, Harmonizome dataset DeepCoverMOA Drug Mechanisms of Action

A pentacyclic triterpenoid that is olean-12-en-28-oic acid substituted by a beta-hydroxy group at position 3. (Chemical Entities of Biological Interest Ontology, CHEBI_37659)

Link: https://pubchem.ncbi.nlm.nih.gov/compound/10494
Set type: drug perturbation
Association: gene-small molecule associations by differential expression of gene following small molecule perturbation
Measurement: protein expression by mass spectrometry

High expression (100):
KMT2B MYO15B TEN1 HECW2 FMNL3 ALPK3 CFAP54 PRELID1 NLGN2 AASDH TSPAN3 DHRS4L1 H3C1 FARP1 AKR1C2 TRMO STC2 E2F8 ALAS1 CHCHD2P9 TRIB3 ATXN7L2 PRELID3B TIMM10B RFNG
PRKRIP1 ZER1 ZSCAN26 ASB3 MCOLN2 C12orf60 PPARGC1B ZSCAN25 KMT2C ABCD4 CD63 ZNF77 ZNF174 MCL1 UPP1 SLC7A5 ARID5B ZC3HAV1 SLC3A2 DNAH14 PBX3 KAT6B ZNF410 BHLHA15 NOLC1
OSGIN2 DAB2 SARDH CNTLN BOLA1 MCM9 TRIM9 FBXO46 STAB1 NR1D2 PCLO RPGR MMADHC FBXO34 CCDC28A LIME1 TOP1MT ZNF263 TTC3 LCORL CSTPP1 RASSF3 ULBP1 ZKSCAN8 C1orf122
PTTG1IP ZFHX4 SLC25A25 TNFRSF12A CRCP ZNF142 PPP1R15B ZDHHC8 HMGCS1 SLC1A3 ZC3H10 DENND5A RASSF1 ZNF320 CEBPB RPUSD1 SDC1 SESN1 FAN1 SMAD1 TECPR1 SLC19A1 SLC7A1 SMARCD3 MPHOSPH9

Low expression (99):
SGSH, AZGP1, ESPN, KLHL23, COQ10B, COL11A1, PLIN2, TICAM1, CMTM6, ELL2, SLC30A3, PTPMT1, ITGA7, NAA38, SYTL2, ELAPOR2, PPTC7, KIF27, SYN1, ZNF513, ZNF776, BMPR2, SQLE, JAK2, ZNF276,
BCL6, ABHD5, WHR1, ANO8, IFIT1, HSPA12B, SNTA1, CYP24A1, FAM135A, ZNF275, GRHL1, NCBP2AS2, COL6A3, UQCRQ, PTGES, CCAR2, TMEM143, ARSK, CLTA, SPAG17, NIPSNAP3A, ABHD2, DNAJC19, NOTCH3, TOB1,
GALT, NUS1, ZNF205, GPRC5C, MAGEA2, ZNF503, NGFR, OGFRL1, ACTN4, NAGS, TPST1, FBXW2, CDC25B, PON3, SMARCC2, CASZ1, KICS2, FAR2, NDUFAB1, BCO2, IGF1R, LAMTOR4, ZNF296, EGR1, SLC35C1,
DHDDS, RECK, BDNF, PRG4, PRDM15, VMA12, GMCL2, ZNF700, REEP3, ALG12, ZIC5, SHFL, ATP5IF1, ART5, BLOC1S2, JCAD, APOBEC3F, COX18, LTO1, ZNF354A, IFIT3, SLC35A5, EMB, DDHD2
